# Leishmania braziliensis_human_skin (CD8 T cells)_GSE43880_microbe:258

Organism: Homo sapiens
Source: Enrichr library Microbe Perturbations from GEO
Set type: genes differentially expressed after infection
Resource: http://www.ncbi.nlm.nih.gov/geo/

Up-regulated or higher (291):
ACTR2, HLA-DRB3, LGALS1, CD81, ISG15, GZMB, MT1G, NCOA4, COL5A1, SAT1, AEBP1, BTG1, HLA-DMA, HSPA8, FTL, LUM, GZMK, HLA-DQB1, SERPING1, CA2, CDC25B, TNFSF10, PRDX1, DEFB4A, HLA-DRB6,
GNLY, CSF1R, BGN, PSME2, PLEK, IFI6, KRT14, GNS, PSMB10, AKR1B1, ANGPTL2, ARPC3, CNFN, HLA-DPA1, VAMP5, TXNIP, CCL2, HLA-DMB, CD68, SPRR2F, GBP5, CD247, HSP90B1, GPX1, MT1F,
TNS3, VIM, ARL6IP5, NFKBIA, HLA-DRA, TYMP, DAZAP2, HLA-F, CXCL10, HBB, HEXB, PFN1, SERPINB1, KRT16P2, DEFB103A, DHRS7, RHOA, IFITM3, RAB31, HLA-E, ACTB, RAC2, IFI30, LASP1, GIMAP4,
CTSK, MMP1, MARCKS, CD74, CDH3, GRN, VWF, LAPTM5, MSN, SOD2, GZMA, SSR4, HLA-B, RNY5, IFI35, UCP2, S100A4, IRF1, LYZ, MMP9, RGL1, SPRR2A, CORO1A, CTSL, C1QC,
RNVU1-18, HCLS1, KRT6C, GBP4, JCHAIN, PLAAT4, EMP3, CD52, IRF9, TIMP1, S100A7A, TRAM1, LTB, CALM3, LYN, EPSTI1, LCP1, PSAP, COL4A1, DPYSL2, ATP6AP2, CTSH, SERPINB4, ATP6V1B2, STK4,
CYBB, IFI27, FBP1, SRGN, GBP1, RNVU1-7, MT2A, MCUB, HCST, IFNGR2, CRIP1, GBP2, HAVCR2, LY96, NINJ1, MYL12A, BST2, TMSB10, S100A10, CD48, CTSC, LAP3, SPRR1B, RNA28S5, NKG7,
RFTN1, MMP3, CCL19, HBA2, C1orf54, GAPDH, HCP5, COL6A3, MYH9, CFL1, IFI44L, STAT1, ITGB2, S100A7, HLA-DRB5, HBA1, GMFG, LPXN, FABP5, RNU1-3, ADA2, ANXA1, COL5A2, CXCL8, CLIC1,
TAP1, HLA-H, POTEF, GNAI2, TYROBP, CKLF, CXCL16, RNU1-1, BASP1, RNASET2, PRCP, S100A8, LTA4H, IRF8, SERPINB13, GLIPR2, CTSZ, CTSB, CD8A, PPT1, GJB2, STOM, COL3A1, CCL8, UBE2L6,
COL1A1, IFITM1, GZMH, S100A11, SLC15A3, EVL, C1QB, WAS, ARHGEF2, PEA15, LITAF, SPRR2G, CD2, CDC37, CAP1, TPP1, ISG20, MX1, PSME1, FTH1, CXCL9, ALOX5AP, MT1A, EFHD2, CCL3L3,
AP1S2, CARHSP1, MFSD1, IDO1, YWHAH, FXYD5, CYBA, PPA1, MS4A6A, STAT2, C1orf162, ARPC5, RHOG, BRI3, AIF1, ADAMDEC1, CFB, TNFRSF14, HLA-DRB4, IGLL1, NFKB1, CCL5, RAB10, SLC2A3, NUCB1,
IFITM2, PRR13, SHCBP1, COL1A2, SEPTIN9, CPVL, COL6A1, PTPN1, CST3, GSTO1, FNBP1, NPC2, CD14, FTH1P3, CNDP2, CD163, MT1H, GPR15LG, FCER1G, ETS1, ADM, CD3D, IGFBP7, B2M, AKR1B10,
SLC16A3, KRT16, WARS1, IL32, HLA-A, UBD, ARHGDIB, HLA-DRB1, SEMA4D, FGL2, HSP90AA1, IL1B, TNFSF13B, WDFY1, MAFB, TGFBI

Down-regulated or lower (309):
ABHD5, ACAA2, ACADM, ACADVL, ACAT2, ACKR1, ACO1, ACOX2, ACSBG1, ACSL1, ACSS2, ADIRF, ADTRP, AKR1C3, AKR7A2, ALDH3B2, ALDH9A1, ALOX15B, APMAP, APOC1, APOD, ARL5A, ATP5F1A, ATP5F1B, ATP5ME,
ATP5MG, ATP5PD, ATP5PF, ATP5PO, AURKAIP1, AVPI1, AWAT1, AWAT2, BCAP31, BCAT2, C1orf122, C5orf46, CALML3, CALML5, CDC42EP4, CDKN1A, CEBPA, CEBPD, CFD, CHCHD10, CHCHD2, CHP1, CIDEA, CKMT1A, CLDN1,
COX4I1, COX5A, COX5B, COX6A1, COX6B1, COX6C, COX7A2, COX7B, COX7C, COX8A, COXFA4, CRAT, CREG1, CRYAB, CS, CST6, CTSV, CXCL14, CYB5A, CYB5R2, CYC1, CYP4F22, DAD1, DAPL1, DBI,
DCD, DCXR, DDT, DEFB1, DHCR24, DHCR7, DHRS3, DMKN, DNASE1L2, DUSP1, EBP, ECH1, ECHDC2, EEF1G, EEF2, EGR1, EIF1, EIF3E, EIF3F, EIF3K, EIF3L, ELOVL1, ELOVL3, ELOVL4, ELOVL5,
EPB41L4A-AS1, ETFA, EZR, FABP4, FABP7, FADS1, FADS2, FAR2, FASN, FDFT1, FDPS, FGFBP1, FLG, FLJ43681, FOS, FOSB, FOXC1, GAL, GJA1, GLDC, GLRX, GLRX5, GNPAT, GPT, GPX3,
GPX4, H2AJ, HACD2, HACL1, HADH, HEBP2, HILPDA, HMGCR, HMGCS1, HOPX, HSD11B1, HSD17B12, HSD3B1, HSPA1B, IDH1, IER3, IGFL2, IMPA2, IMPDH2, INSIG1, IRX3, ISOC1, JTB, KRT1, KRT10,
KRT15, KRT2, KRT27, KRT5, KRT79, KRTAP9-3, LAMTOR4, LCE1B, LCE2B, LCE2D, LDLR, LGALS7, LGALS7B, LORICRIN, LPCAT3, LY6G6C, MAT2A, MDH1, MDH2, MGP, MGST1, MGST2, MICOS13, MPC1, MPC2,
MRPL33, MRPL37, MRPL41, MSMO1, MSRB1, MT1X, MUC1, MUCL1, NDUFA1, NDUFA3, NDUFAB1, NDUFB11, NDUFB2, NDUFB3, NDUFB5, NDUFB7, NDUFB8, NDUFB9, NDUFS3, NDUFS4, NDUFS5, NDUFS8, NSDHL, ODC1, PCCB,
PDHA1, PDHB, PEBP1, PECR, PERP, PET100, PGM1, PGRMC1, PGRMC2, PHGDH, PI16, PI3, PIP, PLIN2, PLIN3, PM20D1, PMVK, PNLIPRP3, PON3, PRICKLE4, PRXL2A, PSAPL1, PSMB5, PSMB6, PSMB7,
QARS, RAB5IF, RDH11, ROMO1, RPL10A, RPL12, RPL13A, RPL13AP6, RPL15, RPL17, RPL21, RPL23, RPL26, RPL27, RPL3, RPL30, RPL31, RPL35A, RPL4, RPL5, RPL7, RPL7A, RPL8, RPS13, RPS14,
RPS17, RPS18, RPS2, RPS28, RPS3A, RPS4X, RPS4Y1, RPS5, RPS6, RPS8, RPS9, RRAGA, RTN4, SAMM50, SC5D, SCGB1D2, SCGB2A2, SERPINA12, SERPINA3, SERPINB5, SERPINE2, SFRP1, SFRP2, SGPP2, SKIC8,
SLC11A2, SLC25A5, SLC25A6, SLIRP, SNHG5, SNHG8, SPINT2, SPRR2E, SPRR4, TACSTD2, TECR, TF, THRSP, TKT, TM4SF1, TM7SF2, TMA7, TMBIM6, TMED3, TMEM134, TMEM254, TMEM45A, TMEM91, TMEM97, TOMM6,
TOMM7, TST, UBIAD1, UQCRBP1, UQCRC1, UQCRFS1, UQCRH, UQCRHL, UQCRQ

Study: GSE43880
